Organism: Mus musculus (genes given as human orthologs)
Source: ChEA3 benchmark signatures
Content: genes that go up after a single transcription factor is knocked out, knocked down or overexpressed (GEO study)

Genes (335):
AAMP, ACO2, ADSS2, AKIRIN2, AKR1A1, ALDH9A1, APLNR, APLP2, APOE, ARF1, ARHGDIA, ARPC4, ARRDC3, ASAH1, ASNS, ATP5F1A, ATP5F1B, ATP5F1D, ATP5MC2, ATP5MC3, ATP5MK, ATP6V0C, ATP6V0D1, ATP6V0E1, ATP6V1F,
ATRAID, BAMBI, BANF1, BEX2, BEX3, BEX4, BRI3, BSG, BTF3, C12orf57, CACHD1, CAPN6, CAPNS1, CAPRIN1, CARM1, CCT5, CCT6A, CD151, CD24, CDC34, CDC37, CDK2AP1, CDK4, CHCHD1, CHMP4B,
CHSY1, CHTF8, CHTOP, CITED2, CLDN6, CNIH1, CNOT1, CNPY2, COL18A1, COL2A1, COL4A1, COL4A2, COPS6, CORO1B, COX5A, COX6A1, COX8A, CPNE1, CPSF1, CRABP1, CRABP2, CRTAP, CSNK2B, CSRP1, CST3,
CSTF2T, CTBP1, CTNNB1, CTSD, CTSL, CYB5A, CYB5R4, CYTH2, DACT1, DBN1, DCTN2, DDB1, DDX39B, DEGS1, DNPEP, DPY30, DRAP1, DYNLRB1, ECHS1, EEF2, EID1, EIF1B, EIF3B, EIF3D, EIF3F,
EIF4A1, EIF4B, EIF4EBP1, EIF6, EMB, EMC10, ERO1A, FASN, FBLN1, FDPS, FIZ1, FKBP1A, FKBP8, FLNA, FN1, FSCN1, FSTL1, FTH1, FUS, FYRD1, FZD2, FZR1, GABARAP, GALK1, GARS1,
GET3, GGA2, GLRX5, GLUD1, GNB2, GNG10, GNG5, GOT1, GPC3, GPX1, GPX3, GPX4, GSTA4, GSTP1, H2AX, HDAC1, HEXA, HIGD2A, HINT1, HMGA2, HNRNPF, HNRNPM, HSBP1, HSD11B2, HSP90AB1,
HSPD1, IARS1, ID2, IFITM1, IFITM2, IGF2, IGFBP4, ILK, IPO9, ISCU, ISYNA1, ITM2C, JPT2, KDM1A, LAMP1, LAPTM4A, LDB1, LDHA, LRP10, LSM2, LSM4, MAGED1, MAGOH, MAP7D1, MAPK3,
MARCKSL1, MCM7, MDK, MEST, MLF2, MOGAT2, MOGS, MORF4L1, MRFAP1, MRPL12, MSX1, MT2A, MTCH1, NAA10, NACA, NARS1, NDUFA1, NDUFA7, NDUFB5, NDUFB9, NDUFV1, NEDD8, NELFB, NHERF1, NHP2,
NOP10, NPTN, NT5DC2, OAZ1, ODC1, OGT, OST4, PABPC4, PCBP1, PCDHGA10, PFKL, PGAM1, PGAM5, PGLS, PHF10, PHF23, PHLDA2, PHLDB2, PHPT1, PIN1, PKM, PLIN2, POLR2G, PPIC, PPM1G,
PPP1CA, PPP2R1A, PPP4C, PPP4R1, PRDX6, PRELID1, PRKCSH, PRPF8, PSAP, PSAT1, PSMB7, PSMD2, PSMD8, PTBP1, PTCH1, PXDN, RAB11A, RAB18, RABAC1, RACK1, RBM3, RBPMS2, RCOR2, RGL2, RHOA,
RND2, RNF145, RPL10A, RPL22, RPL22L1, RPL23A, RPL27A, RPL28, RPL36, RPL36AL, RPL37A, RPLP0, RPLP1, RPLP2, RPS10, RPS11, RPS14, RPS21, RPS23, RPS24, RPS27A, RPS7, RPS8, RTCB, S100A11,
SAP130, SELENOW, SENP3, SEPTIN9, SERPINH1, SF3B4, SFRP2, SH3BGRL3, SLC25A11, SLC25A3, SLC25A5, SLC38A4, SLC3A2, SMDT1, SNRNP27, SNRNP40, SNRPB, SNX2, SNX3, SPCS1, SQSTM1, SRM, SRRT, SRSF2, SRSF5,
SRSF9, SSNA1, SSRP1, STARD8, STRN4, TAF10, TBXT, TCEAL8, THAP12, TIMM17A, TIMM8B, TMEM165, TMEM256, TMEM88, TOMM40, TOMM5, TOMM6, TPI1, TRAPPC1, TRIM28, TSEN34, TXNDC5, UBE2D3, UBXN1, UQCRC1,
UQCRH, USP11, USP5, VASP, VCP, VIM, VPS35, XPNPEP1, YKT6, YWHAQ

Experiment: HOXB4 INDUCTION MOUSE GSE9044 CREEDSID GENE 165 UP
